CPC014 HEPG2 6H-BRD-K75081836-10.0
Homo sapiens, Enrichr library LINCS L1000 Chem Pert

Set type: genes differentially expressed after treatment with a drug or compound
Resource: https://clue.io/

Up-regulated or higher (86):
- ABR (ABR activator of RhoGEF and GTPase)
- ADAM23 (ADAM metallopeptidase domain 23)
- AGPAT1 (1-acylglycerol-3-phosphate O-acyltransferase 1)
- AHCYL2 (adenosylhomocysteinase like 2)
- ALAS1 (5'-aminolevulinate synthase 1)
- APBA1 (amyloid beta precursor protein binding family A member 1)
- APOE (apolipoprotein E)
- ARG2 (arginase 2)
- ARHGAP28 (Rho GTPase activating protein 28)
- ARID1A (AT-rich interaction domain 1A)
- BAP1 (BRCA1 associated deubiquitinase 1)
- BAX (BCL2 associated X, apoptosis regulator)
- BCL6 (BCL6 transcription repressor)
- BHMT2 (betaine--homocysteine S-methyltransferase 2)
- BIRC2 (baculoviral IAP repeat containing 2)
- BNIP3 (BCL2 interacting protein 3)
- C11orf71 (chromosome 11 open reading frame 71)
- C2orf68 (chromosome 2 open reading frame 68)
- C2orf72 (chromosome 2 open reading frame 72)
- C5 (complement C5)
- CA12 (carbonic anhydrase 12)
- CA4 (carbonic anhydrase 4)
- CACTIN (cactin, spliceosome C complex subunit)
- CCDC59 (coiled-coil domain containing 59)
- CCNA1 (cyclin A1)
- CCNA2 (cyclin A2)
- CCNJL (cyclin J like)
- CD1B (CD1b molecule)
- CD8B (CD8 subunit beta)
- CDKN2A (cyclin dependent kinase inhibitor 2A)
- CDS2 (CDP-diacylglycerol synthase 2)
- CHRNA2 (cholinergic receptor nicotinic alpha 2 subunit)
- CLCN4 (Cl-/H+ antiporter 4)
- CPNE6 (copine 6)
- CREBL2 (cAMP responsive element binding protein like 2)
- CREG1 (cellular repressor of E1A stimulated genes 1)
- DGCR8 (DGCR8 microprocessor complex subunit)
- DHRS12 (dehydrogenase/reductase 12)
- DHRS7 (dehydrogenase/reductase 7)
- DLGAP1 (DLG associated protein 1)
- DNAH3 (dynein axonemal heavy chain 3)
- DUSP1 (dual specificity phosphatase 1)
- ELK1 (ETS transcription factor ELK1)
- ELOC (elongin C)
- ERBB3 (erb-b2 receptor tyrosine kinase 3)
- ESRRA (estrogen related receptor alpha)
- FRS2 (fibroblast growth factor receptor substrate 2)
- GADD45A (growth arrest and DNA damage inducible alpha)
- GHR (growth hormone receptor)
- GOLGA1 (golgin A1)
- GORASP2 (golgi reassembly stacking protein 2)
- GPRASP3 (G protein-coupled receptor associated sorting protein family member 3)
- GRN (granulin precursor)
- GTF2H3 (general transcription factor IIH subunit 3)
- H2BC21 (H2B clustered histone 21)
- HADHA (hydroxyacyl-CoA dehydrogenase trifunctional multienzyme complex subunit alpha)
- KTN1 (kinectin 1)
- LAMA3 (laminin subunit alpha 3)
- LIMCH1 (LIM and calponin homology domains 1)
- MAP3K4 (mitogen-activated protein kinase kinase kinase 4)
- MELK (maternal embryonic leucine zipper kinase)
- MTF2 (metal response element binding transcription factor 2)
- NFATC3 (nuclear factor of activated T cells 3)
- NFIB (nuclear factor I B)
- NIBAN1 (niban apoptosis regulator 1)
- NPY (neuropeptide Y)
- NSG2 (neuronal vesicle trafficking associated 2)
- NUDCD3 (NudC domain containing 3)
- PGM1 (phosphoglucomutase 1)
- PLEKHJ1 (pleckstrin homology domain containing J1)
- PPIG (peptidylprolyl isomerase G)
- PRCP (prolylcarboxypeptidase)
- PSMD4 (proteasome 26S subunit ubiquitin receptor, non-ATPase 4)
- PSMD9 (proteasome 26S subunit, non-ATPase 9)
- RASA1 (RAS p21 protein activator 1)
- RETREG2 (reticulophagy regulator family member 2)
- SDHB (succinate dehydrogenase complex iron sulfur subunit B)
- SPP1 (secreted phosphoprotein 1)
- TAF7L (TATA-box binding protein associated factor 7 like)
- TEDC2 (tubulin epsilon and delta complex 2)
- VCAM1 (vascular cell adhesion molecule 1)
- VWA7 (von Willebrand factor A domain containing 7)
- WIPI1 (WD repeat domain, phosphoinositide interacting 1)
- WWC2 (WW and C2 domain containing 2)
- ZNF451 (zinc finger protein 451)
- ZNF91 (zinc finger protein 91)

Down-regulated or lower (72):
ZNF148, ATG3, CUL9, DMAC2L, ADAMTS8, EVI2B, CDK5RAP3, BAHCC1, SGF29, CTRL, APEH, DDR2, CLN3, MYO1F, CBS, APOA1, CACNB1, B3GALT1, FRZB, METRN, CAMK2B, CREBBP, GABRR2, ACO1, FAM149B1,
CACNA1I, ITGA2B, DPYSL4, IPO7, TBC1D1, EFCAB11, C3, NOP56, AQP9, P3H2, PREPL, ATP5MG, PCLAF, AASDHPPT, TAPBPL, PGRMC1, RFC2, RB1, NALF1, AP2S1, AP3S2, OXA1L, BPHL, COPZ1, GPR137,
AURKA, TANC2, MAPKBP1, DPF2, PAN2, KXD1, ARID4B, CD81, HFE, AKR1A1, GATA1, HUS1, BBIP1, FAM153A, RNH1, SH3BP5, BEX4, EIF2AK1, SHTN1, NPRL3, AKIRIN2-AS1, PSMD10
